BRD-K60866521_idelalisib_PC3_24_h_3.33_um
Homo sapiens, Harmonizome dataset LINCS L1000 CMAP Signatures of Differentially Expressed Genes for Small Molecules

Set type: small molecule perturbation
Association: gene-small molecule associations by differential expression of gene following small molecule perturbation
Measurement: gene expression by L1000 assay

Increased expression (35):
1060P11.3, ALDH1A2, CD14, CTSB, CXCL10, DLK1, EPHB2, GEM, GPR37, H2AC6, HBB, ID4, LEF1, LGALS3BP, MAGEA3, MAGEA6, MUC1, PIP5K1B, PLAGL1, PLPP3, PROS1, PTGS1, RPS6KA5, S100A7, S100B,
SELENOP, SPARC, SPP1, TBC1D9B, TNFSF10, TRIB2, TSPAN13, TXNIP, VNN1, VTCN1

Decreased expression (18):
ACKR3, ADIRF, AHNAK2, ANXA1, BEX1, BEX3, CXCL5, HSPH1, ITGB1BP1, LSM5, MDFIC, MFAP5, MKNK2, TACSTD2, TNIP1, TUBB6, YBX3, ZMYM2
